Organism: Homo sapiens
Source: Harmonizome dataset Tahoe Therapeutics Tahoe 100M Perturbation Atlas
Set type: drug perturbation
Association: gene-drug perturbation associations by differential expression of gene following drug perturbation
Measurement: gene expression by RNA-seq

Increased expression (100):
- FN1 (fibronectin 1)
- DCBLD2 (discoidin, CUB and LCCL domain containing 2)
- LDHA (lactate dehydrogenase A)
- BICC1 (BicC family RNA binding protein 1)
- STAT1 (signal transducer and activator of transcription 1)
- EEF2 (eukaryotic translation elongation factor 2)
- HSP90AB1 (heat shock protein 90 alpha family class B member 1)
- PARP14 (poly(ADP-ribose) polymerase family member 14)
- PABPC1 (poly(A) binding protein cytoplasmic 1)
- MYH9 (myosin heavy chain 9)
- DST (dystonin)
- VCAN (versican)
- ANXA2 (annexin A2)
- EDIL3 (EGF like and discoidin domains 3)
- OPTN (optineurin)
- VCL (vinculin)
- RTN4 (reticulon 4)
- MSN (moesin)
- HSP90B1 (heat shock protein 90 beta family member 1)
- ITGB1 (integrin subunit beta 1)
- THBS1 (thrombospondin 1)
- EIF2AK2 (eukaryotic translation initiation factor 2 alpha kinase 2)
- EXT1 (exostosin glycosyltransferase 1)
- IGFN1 (immunoglobulin like and fibronectin type III domain containing 1)
- APLP2 (amyloid beta precursor like protein 2)
- VMP1 (vacuole membrane protein 1)
- IFIT3 (interferon induced protein with tetratricopeptide repeats 3)
- RB1CC1 (RB1 inducible coiled-coil 1)
- SPARC (secreted protein acidic and cysteine rich)
- MX1 (MX dynamin like GTPase 1)
- SP100 (SP100 nuclear body protein)
- PHLDB2 (pleckstrin homology like domain family B member 2)
- RIGI (RNA sensor RIG-I)
- TXNIP (thioredoxin interacting protein)
- RBM39 (RNA binding motif protein 39)
- GOLGB1 (golgin B1)
- IFIT2 (interferon induced protein with tetratricopeptide repeats 2)
- HNRNPA2B1 (heterogeneous nuclear ribonucleoprotein A2/B1)
- SERPINE1 (serpin family E member 1)
- PCBP2 (poly(rC) binding protein 2)
- AHR (aryl hydrocarbon receptor)
- ABL2 (ABL proto-oncogene 2, non-receptor tyrosine kinase)
- EEF1A1 (eukaryotic translation elongation factor 1 alpha 1)
- RNF213 (ring finger protein 213)
- HDAC9 (histone deacetylase 9)
- FLNA (filamin A)
- OGA (O-GlcNAcase)
- HSP90AA1 (heat shock protein 90 alpha family class A member 1)
- IFIH1 (interferon induced with helicase C domain 1)
- TNIP1 (TNFAIP3 interacting protein 1)
- PRELID2 (PRELI domain containing 2)
- HSPD1 (heat shock protein family D (Hsp60) member 1)
- SFTPA2 (surfactant protein A2)
- CEP250 (centrosomal protein 250)
- BRD2 (bromodomain containing 2)
- HNRNPA1 (heterogeneous nuclear ribonucleoprotein A1)
- ZNFX1 (zinc finger NFX1-type containing 1)
- NPM1 (nucleophosmin 1)
- KTN1 (kinectin 1)
- AKAP9 (A-kinase anchoring protein 9)
- CALD1 (caldesmon 1)
- MYOF (myoferlin)
- ARF4 (ARF GTPase 4)
- HUWE1 (HECT, UBA and WWE domain containing E3 ubiquitin protein ligase 1)
- MKI67 (marker of proliferation Ki-67)
- ZC3HAV1 (zinc finger CCCH-type containing, antiviral 1)
- PHF3 (PHD finger protein 3)
- SAMD9 (sterile alpha motif domain containing 9)
- CUL4B (cullin 4B)
- IFI16 (interferon gamma inducible protein 16)
- SPTBN1 (spectrin beta, non-erythrocytic 1)
- BNIP3 (BCL2 interacting protein 3)
- RPS4X (ribosomal protein S4 X-linked)
- TFPI (tissue factor pathway inhibitor)
- CLIC4 (CLIC family member 4)
- ARRDC3 (arrestin domain containing 3)
- RBMS3 (RNA binding motif single stranded interacting protein 3)
- GLIPR1 (GLI pathogenesis related 1)
- PLOD2 (procollagen-lysine,2-oxoglutarate 5-dioxygenase 2)
- TNS3 (tensin 3)
- SQSTM1 (sequestosome 1)
- CENPF (centromere protein F)
- BIRC2 (baculoviral IAP repeat containing 2)
- VEGFA (vascular endothelial growth factor A)
- OAS3 (2'-5'-oligoadenylate synthetase 3)
- SPTAN1 (spectrin alpha, non-erythrocytic 1)
- PMP22 (peripheral myelin protein 22)
- WDR1 (WD repeat domain 1)
- NABP1 (nucleic acid binding protein 1)
- FTH1 (ferritin heavy chain 1)
- DYNC1H1 (dynein cytoplasmic 1 heavy chain 1)
- YBX1 (Y-box binding protein 1)
- CTNND1 (catenin delta 1)
- TNNC1 (troponin C1, slow skeletal and cardiac type)
- DDX60L (DExD/H-box 60 like)
- PSD3 (pleckstrin and Sec7 domain containing 3)
- LAMP2 (lysosome associated membrane protein 2)
- PDE5A (phosphodiesterase 5A)
- IFIT1 (interferon induced protein with tetratricopeptide repeats 1)
- TRIP12 (thyroid hormone receptor interactor 12)

Decreased expression (100):
- FRMD4A (FERM domain containing 4A)
- AKAP12 (A-kinase anchoring protein 12)
- IER3 (immediate early response 3)
- TMSB10 (thymosin beta 10)
- VIM (vimentin)
- IGFBP3 (insulin like growth factor binding protein 3)
- CDH13 (cadherin 13)
- GLIS3 (GLIS family zinc finger 3)
- AGAP1 (ArfGAP with GTPase domain, ankyrin repeat and PH domain 1)
- TPT1 (tumor protein, translationally-controlled 1)
- HMGA2 (high mobility group AT-hook 2)
- NAMPT (nicotinamide phosphoribosyltransferase)
- PAPPA (pappalysin 1)
- ABCA1 (ATP binding cassette subfamily A member 1)
- GRIN2A (glutamate ionotropic receptor NMDA type subunit 2A)
- UGCG (UDP-glucose ceramide glucosyltransferase)
- TMSB4X (thymosin beta 4 X-linked)
- FTL (ferritin light chain)
- PDE10A (phosphodiesterase 10A)
- STC1 (stanniocalcin 1)
- RPLP2 (ribosomal protein lateral stalk subunit P2)
- SFRP1 (secreted frizzled related protein 1)
- COL6A3 (collagen type VI alpha 3 chain)
- NDRG1 (N-myc downstream regulated 1)
- EFNA5 (ephrin A5)
- TANC2 (tetratricopeptide repeat, ankyrin repeat and coiled-coil containing 2)
- HLA-B (major histocompatibility complex, class I, B)
- INHBA (inhibin subunit beta A)
- CLMP (CXADR like cell adhesion molecule)
- ATP13A3 (ATPase 13A3)
- SCD (stearoyl-CoA desaturase)
- HLA-A (major histocompatibility complex, class I, A)
- SLC38A1 (solute carrier family 38 member 1)
- NPEPPS (aminopeptidase puromycin sensitive)
- SAMD3 (sterile alpha motif domain containing 3)
- AHNAK (AHNAK nucleoprotein)
- ZMYND8 (zinc finger MYND-type containing 8)
- PALM2AKAP2 (PALM2 and AKAP2 fusion)
- PPARD (peroxisome proliferator activated receptor delta)
- RPS19 (ribosomal protein S19)
- AKT3 (AKT serine/threonine kinase 3)
- EGFR (epidermal growth factor receptor)
- ADAM12 (ADAM metallopeptidase domain 12)
- RPL35A (ribosomal protein L35a)
- BNC2 (basonuclin zinc finger protein 2)
- GPC6 (glypican 6)
- COL6A2 (collagen type VI alpha 2 chain)
- RPS23 (ribosomal protein S23)
- TMEM132D (transmembrane protein 132D)
- ARL4C (ARF like GTPase 4C)
- RPL37A (ribosomal protein L37a)
- FMNL2 (formin like 2)
- UBE2E2 (ubiquitin conjugating enzyme E2 E2)
- ARFGAP3 (ARF GTPase activating protein 3)
- DIAPH2 (diaphanous related formin 2)
- CTSD (cathepsin D)
- RPS21 (ribosomal protein S21)
- MACF1 (microtubule actin crosslinking factor 1)
- BASP1 (brain abundant membrane attached signal protein 1)
- GAPDH (glyceraldehyde-3-phosphate dehydrogenase)
- LOX (lysyl oxidase)
- RPL19 (ribosomal protein L19)
- PITPNC1 (phosphatidylinositol transfer protein cytoplasmic 1)
- MT2A (metallothionein 2A)
- RPL23 (ribosomal protein L23)
- MAP3K5 (mitogen-activated protein kinase kinase kinase 5)
- COL1A1 (collagen type I alpha 1 chain)
- PGK1 (phosphoglycerate kinase 1)
- SDK1 (sidekick cell adhesion molecule 1)
- NRN1 (neuritin 1)
- FOXP1 (forkhead box P1)
- PAG1 (phosphoprotein membrane anchor with glycosphingolipid microdomains 1)
- SOX5 (SRY-box transcription factor 5)
- SEPTIN9 (septin 9)
- RPS24 (ribosomal protein S24)
- ABI3BP (ABI family member 3 binding protein)
- WSB1 (WD repeat and SOCS box containing 1)
- ENO2 (enolase 2)
- SLC35F3 (solute carrier family 35 member F3)
- ADAMTS12 (ADAM metallopeptidase with thrombospondin type 1 motif 12)
- SEMA5A (semaphorin 5A)
- CCBE1 (collagen and calcium binding EGF domains 1)
- SIPA1L1 (signal induced proliferation associated 1 like 1)
- IGF2BP2 (insulin like growth factor 2 mRNA binding protein 2)
- UBE2E1 (ubiquitin conjugating enzyme E2 E1)
- DENND5B (DENN domain containing 5B)
- ACSL4 (acyl-CoA synthetase long chain family member 4)
- PCBP3 (poly(rC) binding protein 3)
- RUNX1 (RUNX family transcription factor 1)
- CUX1 (cut like homeobox 1)
- GNAS (GNAS complex locus)
- COL6A1 (collagen type VI alpha 1 chain)
- DENND2A (DENN domain containing 2A)
- RPS27A (ribosomal protein S27a)
- CNTN6 (contactin 6)
- MAGI2 (membrane associated guanylate kinase, WW and PDZ domain containing 2)
- TENM2 (teneurin transmembrane protein 2)
- CD109 (CD109 molecule)
- PTMA (prothymosin alpha)
- RPL32 (ribosomal protein L32)

Set: Apalutamide_SNU-423
Apalutamide perturbation in SNU-423 cell line (Tahoe Therapeutics)
